Set: PLK1
Species: Homo sapiens
Database: Harmonizome dataset LINCS L1000 CMAP CRISPR Knockout Consensus Signatures
Description: polo-like kinase 1.  (NCBI Entrez Gene Database, 5347)
Link: https://ncbi.nlm.nih.gov/gene/5347
Set type: gene perturbation
Association: gene-gene associations by differential expression of gene A following perturbation of gene B
Measurement: gene expression by L1000 assay

Increased expression (250):
H2AC6, CENPE, H2BC5, BAMBI, CDC20, AZGP1, KIF14, H2BC12, KIF20A, AOC1, HMOX1, AURKA, PSRC1, MYB, NT5E, CD9, SFRP1, PLK2, XIC, KRT23, AREG, MT1G, NEAT1, IGFBP5, MT1X,
H1-2, NDC80, ALCAM, KLK10, ASPM, MT1E, PITX3, MYBL1, SOX9, ANPEP, CTSD, IFI27, KRT14, CCNB2, RTCA, KLK11, STC2, OXTR, BUB1B, SHB, TWIST1, BCL2A1, LGALS3, MT1F, PTPRO,
OLFM4, SSX1, SLC2A5, UCHL1, CEP55, CAPG, ACTN1, GREB1, CKS2, HSPA2, TRPS1, HMMR, HTRA1, PHLDA1, MME, TTK, SCPEP1, RUBCNL, S100A12, ITGB4, YKT6, GPSM2, KLF5, SERPINB2, CDH17,
NCF2, PADI2, SATB2, CLDN3, IL1B, FTH1, MICAL1, SDC4, SMAD3, ALOX15B, SNAI2, AUTS2, GM2A, ITGAM, CDKN1A, ANKRD11, CENPF, IER5, CRYAB, LCN2, CHI3L1, EIF5B, GABRP, CA12, NEK2,
MKNK2, KPNA2, SLC67A1, LTF, FOXD1, MICB, IGFBP6, JMJD6, LAMP1, CEACAM8, H2BC9, CCNA1, CCDC88A, BUB1, VPREB1, PLAU, PLBD1, CEMIP, EGF, SLC12A2, WIPI1, CCNG2, JPT1, RELB, MT1HL1,
FBN2, PTN, DEFA4, TIMP1, RND3, CELSR2, DRC9, SLC14A1, CX3CR1, CD86, MT1H, DPEP1, HMG20B, MMP8, TIMP2, TGFA, ELF5, CRYBG1, RAB29, ZBED2, SCN3A, ERBB4, GRN, MFSD12, COCH,
DLGAP5, CTSB, SERPINA1, STK38, ADD3, SERPINA5, ERCC5, G0S2, PTGER4, CTSZ, MKI67, CHD4, PRUNE2, ADAMTS1, TTLL7, CA2, EFNB2, RGS4, CLGN, TPTE, SNAPC1, AHCYL1, GSDME, NEO1, SERPINE2,
CD38, PFKFB3, RHOC, BCHE, PRTN3, SMURF2, SCGB1D2, TP53I3, GPR137B, CANT1, NCF1C, HBEGF, ADAMTS5, CHST15, MAGEA3, GADD45A, CDC25B, C5AR1, MYO5A, SIRPA, DDAH1, ZMAT3, NAT1, GGH, PIK3CD,
PLCB1, PABPC4, SCD5, ASS1, PSAP, PHLDA2, PTK2B, EREG, WWC1, KLHL24, SAT1, CDKN3, HLA-DRB1, DNAJB2, RRBP1, SFRP4, LRRFIP2, POPDC3, LRRC17, ATP6V1D, MAGEA1, LARP6, BCL3, S100A6, CSNK2A2,
KRT5, ENTPD1, SYNE3, ETHE1, LGALS4, PTTG1, ABCB1, CCL5, RALA, MARK4, PI3, CEACAM1, SSH1, KPNA4, TUBA1A, MLPH, ECM1, HSPH1, MINK1, KAZN, DNAJC2, CD74, ROPN1B, SLC36A1, SCGB2A1

Decreased expression (250):
PLK1, RPS4Y1, POLE2, GPC3, RPA3, AKAP7, RARRES2, MAP7, FRZB, KDM5D, CALR, CDCA4, DCK, LIG1, GINS2, BCLAF1, MCM6, CCL19, FASN, LGALS13, NPTX2, ADGRF5, EIF1AY, PTPRM, KCNS3,
CCNE2, COXFA4L2, NRN1, LANCL1, MCM2, LYZ, CDC45, ALDH1A1, STEAP1, IMPA2, ZDHHC6, GSTT1, SPON1, SYNE2, BTBD3, HOPX, KLHL23, ELOVL6, CA9, CTNNAL1, OLFM1, AKR1C2, NXT1, MCM5, UBE2E3,
FBLN1, DEK, ANOS1, DCTPP1, TLCD3A, SSBP2, C2CD5, PRIM1, AKR1C3, SRSF6, SRC, SRP72, AMD1, PLN, SKIC8, SLC29A1, IGF2BP3, MCM3, SFTPC, CYB5A, FST, TMEM126B, MDFIC, MGP, UBE2N,
CAPZA2, CDT1, PALB2, CFH, TMEM106C, FANCG, COMP, PFKL, HS3ST1, C1QTNF3, MB, GRB14, SRSF7, PTGES3, PRDX2, HNRNPA3, CYP26B1, KANSL2, MIS12, GSTA4, RPIA, ATF1, ATP5MC2, DAPK1, CNNM3,
SUB1, IFRD2, C7, GCH1, BMPR1A, ASB13, ITM2A, BST2, SNRNP25, PMF1, SNRK, HADHA, ACAT2, MCM9, BCL11A, NDUFAB1, UNG, RGS5, TMPO, HPRT1, NREP, REEP1, MUC1, USP1, USP7,
VWA1, H1-10, EML4, SUMO3, LSM2, RNASEH2A, RNPS1, RBBP4, RPS5, CCL21, MAP3K5, CAND1, MPZL2, POLR3K, CCL2, INSIG1, TCIM, MAT2B, PAFAH1B3, NYNRIN, IFIT5, RLIG1, AKR1C1, THAP12, COMMD10,
OXA1L, ERAL1, NME4, MET, ADH1B, PCGF2, NR1D2, SRSF1, KLHDC3, HSD17B8, CPE, FBXO3, TARDBP, DDX60, SRM, TXNDC9, FIS1, DIMT1, GUCY1A1, ALDH3A1, TIA1, LIMCH1, AKR7A2, RANBP1, RFC2,
TMEM168, SFTPA2, LCMT2, FMO2, TFRC, MRPS27, INPP5A, CADPS2, PCNP, CDK1, SEPTIN10, ASF1A, SETMAR, DPT, METTL9, RAPGEF5, THAP7, MAOA, MTHFD1, SF3B3, ASF1B, SLBP, DCTN5, SMAD4, PIP4K2B,
NSMCE4A, MRPL3, DNAJC12, BET1, CPNE3, DHRS11, ITPR3, CCNC, RBM3, PPP1CB, ATP5MC1, SDC2, IFI44, TMEM106B, CDK4, SKP2, DICER1, PCIF1, MRPS28, YWHAE, EPAS1, HNRNPA1, SMARCB1, NRXN1, RBMX,
POU5F1B, SEH1L, ADCY3, ESD, SRSF3, SDHAF3, CEBPA, TLE2, LIN7C, MLX, MX2, CBFB, CHRDL1, TRIM44, RUFY3, HIRIP3, HAUS4, SELENOP, ALG6, MAZ, RBM14, B3GNT1, EAPP, CDKN1C, WTAP
